Organism: Homo sapiens
Source: Harmonizome dataset LINCS L1000 CMAP Signatures of Differentially Expressed Genes for Small Molecules
Set type: small molecule perturbation
Association: gene-small molecule associations by differential expression of gene following small molecule perturbation
Measurement: gene expression by L1000 assay

Increased expression (86):
- SORD (sorbitol dehydrogenase)
- MSMO1 (methylsterol monooxygenase 1)
- DPP4 (dipeptidyl peptidase 4)
- BMP4 (bone morphogenetic protein 4)
- HMGCR (3-hydroxy-3-methylglutaryl-CoA reductase)
- DDX3Y (DEAD-box helicase 3 Y-linked)
- PTGIS (prostaglandin I2 synthase)
- MAOA (monoamine oxidase A)
- NQO1 (NAD(P)H quinone dehydrogenase 1)
- FADS2 (fatty acid desaturase 2)
- ANXA4 (annexin A4)
- HLA-B (major histocompatibility complex, class I, B)
- CAST (calpastatin)
- CHI3L1 (chitinase 3 like 1)
- MYO6 (myosin VI)
- MAGEA3 (MAGE family member A3)
- HMG20B (high mobility group 20B)
- CTSB (cathepsin B)
- CNTNAP2 (contactin associated protein 2)
- FADS1 (fatty acid desaturase 1)
- NDFIP1 (Nedd4 family interacting protein 1)
- SELENOP (selenoprotein P)
- EIF1AY (eukaryotic translation initiation factor 1A Y-linked)
- SPON2 (spondin 2)
- DHRS7 (dehydrogenase/reductase 7)
- PSMB8 (proteasome 20S subunit beta 8)
- DHCR7 (7-dehydrocholesterol reductase)
- SELENBP1 (selenium binding protein 1)
- ALDH3A2 (aldehyde dehydrogenase 3 family member A2)
- C1orf115 (chromosome 1 open reading frame 115)
- PAIP1 (poly(A) binding protein interacting protein 1)
- SLC11A2 (solute carrier family 11 member 2)
- ATP6V1D (ATPase H+ transporting V1 subunit D)
- IFI27 (interferon alpha inducible protein 27)
- CD55 (CD55 molecule (Cromer blood group))
- FDFT1 (farnesyl-diphosphate farnesyltransferase 1)
- CCNA1 (cyclin A1)
- FN1 (fibronectin 1)
- MAP2K5 (mitogen-activated protein kinase kinase 5)
- GNPDA1 (glucosamine-6-phosphate deaminase 1)
- PTPRO (protein tyrosine phosphatase receptor type O)
- GLRX (glutaredoxin)
- IDH1 (isocitrate dehydrogenase (NADP(+)) 1)
- GALNT11 (polypeptide N-acetylgalactosaminyltransferase 11)
- HMGCS1 (3-hydroxy-3-methylglutaryl-CoA synthase 1)
- SDCBP (syndecan binding protein)
- IDI1 (isopentenyl-diphosphate delta isomerase 1)
- SQSTM1 (sequestosome 1)
- PDZK1IP1 (PDZK1 interacting protein 1)
- CTSZ (cathepsin Z)
- TUBA1A (tubulin alpha 1a)
- KDM5D (lysine demethylase 5D)
- HLA-C (major histocompatibility complex, class I, C)
- MME (membrane metalloendopeptidase)
- RCAN2 (regulator of calcineurin 2)
- DHCR24 (24-dehydrocholesterol reductase)
- CDKN2A (cyclin dependent kinase inhibitor 2A)
- GPNMB (glycoprotein nmb)
- CASP10 (caspase 10)
- LGALS3BP (galectin 3 binding protein)
- HEXB (hexosaminidase subunit beta)
- PROCR (protein C receptor)
- CYP51A1 (cytochrome P450 family 51 subfamily A member 1)
- EIF5A (eukaryotic translation initiation factor 5A)
- 1060P11.3
- COLEC12 (collectin subfamily member 12)
- ASAH1 (N-acylsphingosine amidohydrolase 1)
- MEST (mesoderm specific transcript)
- SCPEP1 (serine carboxypeptidase 1)
- TXNIP (thioredoxin interacting protein)
- PHYH (phytanoyl-CoA 2-hydroxylase)
- GDF15 (growth differentiation factor 15)
- C3 (complement C3)
- OLFM4 (olfactomedin 4)
- TKT (transketolase)
- SQOR (sulfide quinone oxidoreductase)
- DAB2 (DAB adaptor protein 2)
- PPL (periplakin)
- SPP1 (secreted phosphoprotein 1)
- FTH1 (ferritin heavy chain 1)
- PRUNE2 (prune homolog 2 with BCH domain)
- HMOX1 (heme oxygenase 1)
- GYG1 (glycogenin 1)
- GNS (glucosamine (N-acetyl)-6-sulfatase)
- INSIG1 (insulin induced gene 1)
- FAM13A (family with sequence similarity 13 member A)

Decreased expression (50):
- CHSY1 (chondroitin sulfate synthase 1)
- CXCL12 (C-X-C motif chemokine ligand 12)
- KRT17 (keratin 17)
- MAP3K4 (mitogen-activated protein kinase kinase kinase 4)
- PURA (purine rich element binding protein A)
- GADD45B (growth arrest and DNA damage inducible beta)
- HNRNPA2B1 (heterogeneous nuclear ribonucleoprotein A2/B1)
- ARPC2 (actin related protein 2/3 complex subunit 2)
- USP6NL (USP6 N-terminal like)
- BASP1 (brain abundant membrane attached signal protein 1)
- CD59 (CD59 molecule (CD59 blood group))
- CA12 (carbonic anhydrase 12)
- LRRFIP1 (LRR binding FLII interacting protein 1)
- PLK1 (polo like kinase 1)
- KRT5 (keratin 5)
- CAB39 (calcium binding protein 39)
- QKI (QKI, KH domain containing RNA binding)
- IGFBP2 (insulin like growth factor binding protein 2)
- HES1 (hes family bHLH transcription factor 1)
- TRIM44 (TRIM family member 44)
- PLAT (plasminogen activator, tissue type)
- KRT14 (keratin 14)
- TSPYL5 (TSPY like 5)
- MAP4K4 (mitogen-activated protein kinase kinase kinase kinase 4)
- ICAM3 (intercellular adhesion molecule 3)
- SNX11 (sorting nexin 11)
- PPIF (peptidylprolyl isomerase F)
- LPL (lipoprotein lipase)
- AREG (amphiregulin)
- DDX21 (DExD-box helicase 21)
- CMTM6 (CKLF like MARVEL transmembrane domain containing 6)
- ID3 (inhibitor of DNA binding 3)
- FKBP11 (FKBP prolyl isomerase 11)
- CRK (CRK proto-oncogene, adaptor protein)
- MARCKS (myristoylated alanine rich protein kinase C substrate)
- LAPTM5 (lysosomal protein transmembrane 5)
- RUNX3 (RUNX family transcription factor 3)
- POSTN (periostin)
- S100A2 (S100 calcium binding protein A2)
- LAMA3 (laminin subunit alpha 3)
- UBE2E3 (ubiquitin conjugating enzyme E2 E3)
- XPO7 (exportin 7)
- LAMB3 (laminin subunit beta 3)
- FNBP1 (formin binding protein 1)
- SERPINA3 (serpin family A member 3)
- CSTA (cystatin A)
- NR3C1 (nuclear receptor subfamily 3 group C member 1)
- MOK (MOK protein kinase)
- NOTCH2NLA (notch 2 N-terminal like A)
- CRISP3 (cysteine rich secretory protein 3)

Gene set: BRD-K49075727_nintedanib_A375_24_h_1.11_um
